# Imperatorin

Organism: Homo sapiens
Source: Enrichr library LINCS L1000 Chem Pert Consensus Sigs
Set type: genes differentially expressed after treatment with a drug or compound
Resource: https://maayanlab.cloud/sigcom-lincs/#/Download

Up-regulated or higher (250):
ACP5, ADAMTS1, ADD3, ADI1, ADIRF, AKAP7, ANKRD10, ANPEP, AP1S2, ARMCX2, ARMCX6, ASPA, ASRGL1, ATF5, BCAP31, BEX4, BHLHE41, BST2, C1QA, C1QB, C3, CASP1, CBR3, CCL11, CCN3,
CCNB1, CCR2, CCR5, CD320, CD69, CD93, CDC20, CEBPA, CENPU, CHGB, CHMP4A, CHRDL1, CLEC2B, CLNS1A, CLTB, COL14A1, COL4A6, CORO1C, CPVL, CRK, CSNK1A1, CTSF, CTSK, CTSS, CX3CL1,
CXADR, CXCL1, CXCL10, CXCL11, CXCL13, CXCL14, CXCL3, CXCL5, CXCL6, CXCL9, CYCS, DACH1, DEFB1, DHRS7, DIMT1, DLD, EGR3, EHF, EIF5, EIF5A, ELP5, ENDOG, EPN2, FABP5, FADD,
FAM162A, FAM3C, FANCL, FAR2, FBXO9, FCER1A, FCGBP, FECH, FMO1, FRZB, FTH1, GABRP, GBP1, GBP2, GCLM, GIMAP4, GIMAP6, GNG11, GNL3, GPM6B, GPR171, GPX1, GSN, GSPT2, GTPBP8,
GZMA, GZMB, GZMK, HADH, HAT1, HIP1, HMMR, HNRNPAB, HOMER2, HOOK2, HOXB2, HSPA8, IDO1, IGF1, IGFBP6, INAVA, IPO7, IRAK1, ITGA6, ITM2A, JCHAIN, KIF2A, KLK10, KLK7, KPNA2,
KRT7, LAPTM4B, LDHB, LPAR6, LTBP3, LXN, LY96, MAF, MAFB, MAL, MCAM, MCL1, MEOX1, MMP10, MMP3, MRPS16, MRPS2, MS4A6A, MUC16, MXRA5, MYCL, NAE1, NDN, NDRG2, NKX2-2,
NPY1R, NR2F6, NRCAM, NTRK2, OAT, OGN, OLFM4, PBK, PBX1, PDGFD, PDK4, PI3, PIK3C2B, PIN1, PLCB3, PLTP, PPA1, PPBP, PPIF, PRDX2, PRDX4, PRNP, PSCA, PSMB8, PSMD10,
PSME2, PTGDS, PTGER4, PTHLH, PTPRN2, PTS, PTTG1, RAP2A, RARRES1, RASA1, REG1A, REG3A, RESF1, REXO2, RGS2, RNASE6, RNF138, RNF144A, RNF167, RPS4Y1, RRM1, RTP4, RUSC1, SAMSN1, SELE,
SEMA5A, SERPINB5, SERPINB6, SFRP4, SLC16A4, SLC2A5, SLCO1B3, SLIRP, SMAD1, SMC2, SPON2, SQSTM1, SRC, SRSF5, SYNCRIP, TAF9B, TATDN2, TAX1BP3, TBX3, TFF1, TFPI2, THYN1, TM4SF1, TMEM109, TMEM70,
TMPRSS4, TNFAIP2, TOX3, TRIM14, TRIM29, TSPAN4, TSPO, TTC19, TXNDC9, TYRP1, UBR7, UCHL3, VBP1, VCL, VDAC2, VRK1, VRK2, WAPL, XPNPEP1, ZBED2, ZCCHC24, ZEB2, ZNF266, ZWILCH, ZWINT

Down-regulated or lower (245):
ABAT, ABCC1, ACAA1, ACAP1, ACAT2, ACSL1, ACSL3, ACTA2, ADCY9, ADGRG2, AGT, ALDH2, ANXA2, ANXA3, ANXA6, APMAP, APPL2, AQP9, ARHGAP26, ARHGAP29, ARID1A, ARPP19, ASL, ASNS, ATP2A2,
ATP6V0C, ATP6V1D, ATXN1, AUTS2, AXIN1, AZU1, BAG6, BANK1, BPHL, BSG, C4BPA, CA6, CABIN1, CAPN2, CASP2, CD164, CD37, CD52, CD55, CD99, CDK2AP2, CDKN1A, CEACAM6, CEMIP, CERS2,
CFP, CIT, CITED2, CLEC16A, CLIC3, CNPY3, COCH, COL11A1, COMT, CRISP3, CRLF1, CTH, CTNND1, CTSA, CYFIP2, CYP1B1, CYP51A1, DCXR, DEFA4, DGKD, DHCR24, DHCR7, DKK1, DMXL2, DNAJB1,
DNAJB6, DRAM1, DSP, DYSF, EDEM1, EFR3A, EIF2AK1, ELANE, ELOB, ELOVL5, ERG28, ERVMER34-1, ETNPPL, EXPH5, EXT1, EZR, F3, F5, FADS1, FASN, FBN2, FGF9, FGG, FGGY, FGR,
FILIP1L, G6PD, GADD45B, GALNT10, GLS, GPATCH8, GREM1, GSDME, HMGCR, HNRNPL, HP, HSD17B6, HYOU1, IDI1, IER5, IFI6, IGF2BP3, IKZF1, IL6, INHBA, INSIG1, IRS1, ITGA5, KRT23, LSS,
LTF, LYN, MAN2A1, MAOA, MARCO, MED14, MGP, MICAL2, MID1IP1, MOXD1, MRPL9, MS4A1, MSMO1, MYBPC1, MYL12A, MYO6, NEDD4L, NFATC3, NPIPB3, NUPR1, NUTF2, OPN3, ORM1, P4HB, PCSK6,
PDGFC, PDLIM3, PDLIM5, PEG10, PGC, PHKA1, PHLDA1, PLPP3, PLXNB2, POLR2I, PON3, POSTN, PPDPF, PPP1R17, PSD3, PTPRK, PXMP2, QPRT, RASGRP1, RCAN2, RELB, RFTN1, RGCC, RGS4, RHOB,
RNASE2, RNASE3, RORA, RUFY3, S100A11, S100P, SC5D, SCD, SCGB1A1, SDS, SEC24D, SECISBP2L, SERPINA1, SERPINA3, SFTPA2, SFTPB, SFTPC, SFTPD, SH3BP4, SLC19A2, SLC38A1, SLC4A4, SLC7A5, SLN, SMAD7,
SMARCB1, SMYD3, SORL1, SPP1, SQLE, STAR, STXBP2, TARP, TCL1A, TDO2, TENT5A, TESC, TF, TGFB1, THBS2, TIAM1, TIMP1, TIMP3, TLN1, TMEM123, TMEM131L, TMSB15A, TNFRSF11B, TNIK, TNNT1,
TPD52L1, TSC22D2, TSPAN5, TTN, TUBB2B, TUBB6, TWIST1, TYMP, UBR4, UCKL1, UGDH, UGT2B28, USP13, WASHC4, WIF1, WLS, WWC3, ZFP36, ZNF281, ZNF804A
